# TMPRSS4

Organism: Homo sapiens
Source: Harmonizome dataset LINCS L1000 CMAP CRISPR Knockout Consensus Signatures
Set type: gene perturbation
Association: gene-gene associations by differential expression of gene A following perturbation of gene B
Measurement: gene expression by L1000 assay

Increased expression (249):
CA2, S100A9, CSTA, S100A8, RPS4Y1, ANXA1, GRB7, IGFBP2, SLC4A4, MAL, LGALS13, SNX11, CNOT4, LYZ, MRPS16, CD59, CD200, EIF1AY, PDE4B, ACAT2, MSMO1, LY86, CITED2, CAV2, CLDN10,
DHRS9, RARRES1, TMEM14B, NREP, DRC9, SERPINB1, SPRR3, GRAMD1C, S100A7, JPT1, PTPRZ1, BBOX1, CD40, DEFB1, TMSB15A, SELL, GYPC, TFPI, GOLT1B, KRT13, IL15, TFEC, DNAJA3, NDUFB5, CCK,
FXYD2, TPM4, MDFIC, MUC5AC, KIF20A, PSPH, KDM5D, MNDA, GSTA1, UGT2A3, TNFSF10, SELENOT, SLC15A2, H2AC25, DAZAP2, AK4, NTS, ALDH1A1, SELENOW, SLC22A4, SLC4A1, BCL2A1, IFT46, DCXR, TNC,
CHI3L2, IFRD2, BAALC, CSRP3, RNASE2, MEF2C, CLU, GUCY2C, ABHD10, HS3ST1, GLIPR1, SNCA, NIBAN1, IGSF6, VCAM1, HILPDA, RSL1D1, HBB, TMEM38B, TCTN1, POLE2, RHCG, ARID4A, BANF1, HBD,
PEX2, GATM, ZBED8, ABCG2, KHDRBS3, PECR, MAGEA3, YIPF5, CD300A, PSMD10, PPBP, NTAQ1, IL1RN, NAT1, CD86, KMO, LAMP3, HMMR, CD69, KYNU, TMEM14A, MRPS18B, CYB5A, ABI2, MTARC2,
GBA3, GEMIN2, CAMK2N1, LY96, NDFIP1, FSCN1, ANKRD13C-DT, CYP3A5, COA1, SCRG1, CXCL6, SRR, BIRC5, RNGTT, NUDT2, LAGE3, MAGEA12, FPGT, CNPY3, SET, CRIPT, PEX12, BPHL, PLGRKT, LST1,
NHERF1, BLVRB, POLE3, IMPDH2, SIVA1, CD53, MS4A4A, BCHE, CDCA4, ITGB3, POT1, NME4, COQ2, LARS1, CCNA2, PI3, DCK, GSTA4, HLA-DOB, MRPL19, TMEM100, B3GNT2, NMD3, PLEK, ATG5,
TM4SF4, COMMD10, COG2, SERP1, SERPINB3, GCA, WWTR1, MAT2B, SLC6A8, RUVBL1, NUP37, PRPF4, DCTN3, CFI, CR2, MBD1, RPRD1A, CTSS, TPM2, FOXG1, ELANE, RNF14, SRGN, CDK14, SLC35A5,
SPRR1B, VSNL1, VSIG4, PDSS1, TRAF1, ST3GAL6, RNF11, SORBS3, ERI2, POLR2G, EIF4EBP1, MRPS7, ARL1, DDX11, RNASE6, ADAM28, ASF1B, SNRPB, PRKCQ, DIRAS3, LSM1, NEIL3, CEL, TIMM22, HMBS,
ANPEP, NRN1, KRT23, DHRS3, BMAL2, SLC3A1, PITPNC1, VAMP5, DCUN1D4, C1orf115, TMPRSS11D, TCF21, TCEAL2, HOXB7, EIF3K, LMO2, FXYD3, DSE, TIMM9, SFXN1, FBL, PBX1, BANK1, RSL24D1

Decreased expression (248):
GNAS MAP7 SFRP4 LGR5 OLFM4 FBLN1 AKR1C2 COL16A1 COMP SMAD7 NAV2 DCN LUM CTSK GOLIM4 COL14A1 MXRA5 DCLK1 ASPN SNAI2 ASS1 DACH1 SPINK1 AMDHD2 TPSAB1
RRBP1 NFATC3 GOLGA8A DYNLL1 SCGB1D2 IGF1 LEF1 ANGPTL2 THBS4 MBL2 POLR2D QPCT AKR1C1 EPHB2 MFAP5 PDGFRL CXCL14 ATP1B3 EPCAM NEAT1 CRISPLD2 PEG10 INHBA SCGB2A1 PCP4
SERINC5 SLC7A5 GOLGA8H AEBP1 MLPH TGFBI KANK1 SCUBE2 ISLR SIDT2 ID1 TRAF5 MFAP4 TENT5A CHKA SMC1A USP47 IL6 ESF1 DEGS1 LAMA5 EPS8L2 SLCO4A1 CDH1 MID1
IGF2R NEFH TIMP3 PTGIS ANKRD11 ACSL5 RRAGC FABP4 LIPG KLHL21 EGFL6 PDZRN3 DKFZP586I1420 CLDN3 DVL1 XIC DOCK9 ZNF423 PTCH1 CADM1 BRD4 MAF GPNMB RGS16 MYH11
PENK PLA2G2A LAMB1 FAM50A RHOBTB3 PRRC2C MPRIP MAD1L1 SERPINF1 EPB41L4B CHKB SPOCK1 VAMP1 CACNA2D2 OSR2 FBLN2 APOD EXPH5 PLAAT3 CILP TJP2 MSX1 KLF13 ABCA2 EIF4G3
ESR1 SLC16A6 RNF43 USP9X NSMF COL6A3 ZDHHC11 STK38 PDPK1 ELN NCOR2 ITGBL1 PHACTR2 MGLL ADD3 COL9A2 CEACAM1 DLK1 CHST2 CCNB1 TACC2 NEFM CASP10 KLF5 LAMA2
SLC20A1 NOTCH2 UPF3A EIF5B CHD7 SKIC2 AKR1C3 PGAP6 STK25 PRKCZ ADARB1 SBF1 TBX3 NXN SH3BGRL3 NBPF10 HSPA1A PCDH9 SLC75A1 DSP PERP FZD10 ENPP1 ETS2 EPB41L3
NMNAT2 PDGFRA COL7A1 NID2 CHD4 DPT NOTCH1 AGR2 ITPR3 DDAH1 OFD1 ADIRF FASN CDH17 AKAP8L HK2 ZBTB35 HOXD1 HMOX1 HERC2 TUBA4A AGAP1 TENM3 UBA1 PNN
GAREM1 NUAK1 SLC30A1 RPS6KA5 SCG5 ARHGEF40 SLCO3A1 STC1 PLEKHA5 HSPB8 MNT FBLN5 GGT1 PDE10A JCHAIN IRS2 RUNX1T1 MXRA8 CFB LTBP2 DAPK3 SNTB2 IGFBP6 MECOM SIK1
LTBP4 SMARCC2 PPP4R3A PLPP1 PKD1P1 COL6A2 HEBP2 STK26 LRRC15 ECM1 GAS6 UBR4 TLE1 MIR22HG KIF1A MICAL1 ALDH3A2 INPP4B AP2A2 PLXDC1 MAFG DKK3 MITF

Link: https://ncbi.nlm.nih.gov/gene/56649
